Gene list: AR-A014418-7097
Species: Homo sapiens
Database: Harmonizome dataset CMAP Signatures of Differentially Expressed Genes for Small Molecules
Set type: small molecule perturbation
Association: gene-small molecule associations by differential expression of gene following small molecule perturbation
Measurement: gene expression by microarray

Increased expression (99):
ANKRD12 AP2S1 ARPP19 ASPH ATP6V1C1 CAMSAP1 CASK CASKIN2 CDS1 CEP43 CITED2 CLCC1 CLTB COX15 CXCL8 DELE1 DIP2C DST EGFR EIF4E ELF1 ETAA1 FCHSD2 FOSL2 FUBP1
GAD1 GCFC2 GNL3L GRB10 HAUS6 HHEX HNRNPD HOOK1 HSF2 HSPA13 IL1RAP ITFG2 KLC2 KLF12 KLHL20 LIG3 LMF1 LUC7L3 MAP3K2 MAP4 MED4 MED6 MET MLF1 MPP1
NADK NECAP1 NR1H2 NR2C1 NR2F2 NUP50 OCEL1 P3H4 PAK4 PDE1C PDS5A PELI1 PGAP1 PICALM PIN1 PMM2 PPP2R5C PPT2 QTRT2 RAB29 RARA RBM12 RC3H2 RPS10P5 RRP1B
RUFY3 RWDD3 SAXO6 SCYL2 SENP6 SERPINE1 SLC11A2 SLC19A1 SLC25A44 SNX1 SON SP100 TGM2 TMBIM1 TNPO2 TPP2 TRRAP TSPAN31 TTC33 UBE2D1 WDR43 WNK1 YTHDC2 ZNF552

Decreased expression (98):
ZNF350, AXIN1, NUPR1, TIMM10B, RIPK1, POM121, SLC38A12, ACTMAP, SLC2A10, GARRE1, PLD3, CNNM4, KLF2, ZNF85, HSPA1A, CHST15, RBM15B, ABCA7, DAPP1, MTCL1, MFSD11, ZMAT5, VEGFB, SETD1B, HPS6,
MKLN1, ACTR3B, CCDC25, NADSYN1, TESK1, HDAC7, TAOK1, NDRG4, HYI, CSTF3, ANKEF1, WHRN, HINFP, TENM4, GPATCH2, ZNF574, ANKRD36B, PLCD1, ABI3BP, THBS3, ASB13, ZNF189, ZBTB25, GUCY1A1, PDZD2,
KMT5A, IFIT2, NINJ1, TOE1, RHBDF2, ZNF232, RPGR, KRCC1, TPCN1, GAMT, TBC1D19, EIF5, ZSCAN16, PPP1R10, SLC38A10, DOCK1, POLR3D, MGC12488, KLF7, TMEM268, TTC17, INTS6, ZNF23, KPTN, KMT5B,
NTSR1, MCTP1, DCAF4, ZDHHC11, PROSER1, C3, FZD4, TCTN1, SLC29A3, TRIM9, MAGEF1, BPGM, GBA1LP, LONP2, LMBR1L, ZFYVE16, CARD8, CFAP44, HCG4, IFT56, VPS35L, SIGLEC15, TUBA3C
